ipratropium bromide-1769
Homo sapiens, Enrichr library Old CMAP

Set type: genes differentially expressed after treatment with a drug or compound
Resource: http://www.broadinstitute.org/cmap/

Up-regulated or higher (100):
- ACADS (acyl-CoA dehydrogenase short chain)
- ACBD4 (acyl-CoA binding domain containing 4)
- ACOT7 (acyl-CoA thioesterase 7)
- ADAMTS2 (ADAM metallopeptidase with thrombospondin type 1 motif 2)
- ALPK1 (alpha kinase 1)
- APOC1 (apolipoprotein C1)
- CDK10 (cyclin dependent kinase 10)
- CHRNE (cholinergic receptor nicotinic epsilon subunit)
- CLUH (CLUH binding protein of NUMT mRNA)
- COL10A1 (collagen type X alpha 1 chain)
- CRABP2 (cellular retinoic acid binding protein 2)
- CTSE (cathepsin E)
- DDX28 (DEAD-box helicase 28)
- DLGAP4 (DLG associated protein 4)
- DOLK (dolichol kinase)
- DUS2 (dihydrouridine synthase 2)
- DUSP2 (dual specificity phosphatase 2)
- EDC4 (enhancer of mRNA decapping 4)
- EDRF1 (erythroid differentiation regulatory factor 1)
- EGR4 (early growth response 4)
- EHMT2 (euchromatic histone lysine methyltransferase 2)
- ELMO2 (engulfment and cell motility 2)
- ENTPD3 (ectonucleoside triphosphate diphosphohydrolase 3)
- EPS8L1 (EPS8 signaling adaptor L1)
- EPX (eosinophil peroxidase)
- FN1 (fibronectin 1)
- FPR1 (formyl peptide receptor 1)
- GADD45GIP1 (GADD45G interacting protein 1)
- GBA1LP (glucosylceramidase beta 1 like, pseudogene)
- GCDH (glutaryl-CoA dehydrogenase)
- GGA1 (golgi associated, gamma adaptin ear containing, ARF binding protein 1)
- GK (glycerol kinase)
- GNB1L (G protein subunit beta 1 like)
- GNL1 (G protein nucleolar 1)
- GRINA (glutamate ionotropic receptor NMDA type subunit associated protein 1)
- HAUS5 (HAUS augmin like complex subunit 5)
- HDAC5 (histone deacetylase 5)
- HNRNPUL1 (heterogeneous nuclear ribonucleoprotein U like 1)
- HP (haptoglobin)
- HTRA1 (HtrA serine peptidase 1)
- IL22RA1 (interleukin 22 receptor subunit alpha 1)
- INA (internexin neuronal intermediate filament protein alpha)
- ITGA7 (integrin subunit alpha 7)
- ITGB5 (integrin subunit beta 5)
- ITGB7 (integrin subunit beta 7)
- KDM4B (lysine demethylase 4B)
- KIAA0930 (KIAA0930)
- LRPAP1 (LDL receptor related protein associated protein 1)
- LY6G6C (lymphocyte antigen 6 family member G6C)
- MAN2B2 (mannosidase alpha class 2B member 2)
- MAP4 (microtubule associated protein 4)
- MEF2D (myocyte enhancer factor 2D)
- MGC5566
- MYL4 (myosin light chain 4)
- NKX3-1 (NK3 homeobox 1)
- NR2F6 (nuclear receptor subfamily 2 group F member 6)
- ODAD2 (outer dynein arm docking complex subunit 2)
- OGDH (oxoglutarate dehydrogenase)
- ORAI3 (ORAI calcium release-activated calcium modulator 3)
- PADI1 (peptidyl arginine deiminase 1)
- PILRA (paired immunoglobin like type 2 receptor alpha)
- PLIN2 (perilipin 2)
- PLPPR3 (phospholipid phosphatase related 3)
- PLXNA1 (plexin A1)
- PPIL2 (peptidylprolyl isomerase like 2)
- PPP6R2 (protein phosphatase 6 regulatory subunit 2)
- PRKG2 (protein kinase cGMP-dependent 2)
- PTPA (protein phosphatase 2 phosphatase activator)
- REST (RE1 silencing transcription factor)
- RNASEL (ribonuclease L)
- RPL23A (ribosomal protein L23a)
- RPL27A (ribosomal protein L27a)
- RPL37A (ribosomal protein L37a)
- RPS11 (ribosomal protein S11)
- S100A12 (S100 calcium binding protein A12)
- S100A8 (S100 calcium binding protein A8)
- S100A9 (S100 calcium binding protein A9)
- SARM1 (sterile alpha and TIR motif containing 1)
- SBNO2 (strawberry notch homolog 2)
- SEC31B (SEC31 homolog B, COPII component)
- SEPHS1 (selenophosphate synthetase 1)
- SF3A2 (splicing factor 3a subunit 2)
- SLC11A1 (solute carrier family 11 member 1)
- SLC9A1 (solute carrier family 9 member A1)
- SMARCA4 (SWI/SNF related BAF chromatin remodeling complex subunit ATPase 4)
- SOD3 (superoxide dismutase 3)
- SPDEF (SAM pointed domain containing ETS transcription factor)
- STAG3L1 (STAG3 cohesin complex component like 1 (pseudogene))
- TEDC2 (tubulin epsilon and delta complex 2)
- TRADD (TNFRSF1A associated via death domain)
- TRBC1 (T cell receptor beta constant 1)
- USF2 (upstream transcription factor 2, c-fos interacting)
- VPS13D (vacuolar protein sorting 13 homolog D)
- YLPM1 (YLP motif containing 1)
- ZFP36L2 (ZFP36 like 2 zinc finger CCCH-type)
- ZNF174 (zinc finger protein 174)
- ZNF419 (zinc finger protein 419)
- ZNF518A (zinc finger protein 518A)
- ZNF580 (zinc finger protein 580)
- ZSCAN32 (zinc finger and SCAN domain containing 32)

Down-regulated or lower (100):
- MARCHF7
- ABHD3 (abhydrolase domain containing 3, phospholipase)
- ACAP2 (ArfGAP with coiled-coil, ankyrin repeat and PH domains 2)
- ACD (ACD shelterin complex subunit and telomerase recruitment factor)
- ACSL4 (acyl-CoA synthetase long chain family member 4)
- ACTL6A (actin like 6A)
- AGL (amylo-alpha-1,6-glucosidase and 4-alpha-glucanotransferase)
- AIDA (axin interactor, dorsalization associated)
- ANKMY2 (ankyrin repeat and MYND domain containing 2)
- ASNSD1 (asparagine synthetase domain containing 1)
- ATAD2 (ATPase family AAA domain containing 2)
- ATG7 (autophagy related 7)
- ATP11B (ATPase phospholipid transporting 11B (putative))
- ATP6V1H (ATPase H+ transporting V1 subunit H)
- BCL10 (BCL10 immune signaling adaptor)
- C1GALT1C1 (C1GALT1 specific chaperone 1)
- CAAP1 (caspase activity and apoptosis inhibitor 1)
- CASP8AP2 (caspase 8 associated protein 2)
- CCNB1 (cyclin B1)
- CD46 (CD46 molecule)
- CDC37 (cell division cycle 37, HSP90 cochaperone)
- CDC73 (cell division cycle 73)
- CEP192 (centrosomal protein 192)
- CEP55 (centrosomal protein 55)
- CEP85 (centrosomal protein 85)
- CHEK1 (checkpoint kinase 1)
- CLPX (caseinolytic mitochondrial matrix peptidase chaperone subunit X)
- CORO1C (coronin 1C)
- CROCCP2 (CROCC pseudogene 2)
- CTDNEP1 (CTD nuclear envelope phosphatase 1)
- CYB5R4 (cytochrome b5 reductase 4)
- DBF4 (DBF4-CDC7 kinase regulatory subunit)
- DCTN4 (dynactin subunit 4)
- DNAJA2 (DnaJ heat shock protein family (Hsp40) member A2)
- DUSP11 (dual specificity phosphatase 11)
- DYNC1I2 (dynein cytoplasmic 1 intermediate chain 2)
- ENO2 (enolase 2)
- ERBIN (erbb2 interacting protein)
- FBXO5 (F-box protein 5)
- HNRNPF (heterogeneous nuclear ribonucleoprotein F)
- IPCEF1 (interaction protein for cytohesin exchange factors 1)
- KIF15 (kinesin family member 15)
- KIF18B (kinesin family member 18B)
- KIFBP (kinesin family binding protein)
- KLF10 (KLF transcription factor 10)
- LACTB2 (lactamase beta 2)
- LMNB1 (lamin B1)
- LRIF1 (ligand dependent nuclear receptor interacting factor 1)
- MAD2L1 (mitotic arrest deficient 2 like 1)
- MAN2A1 (mannosidase alpha class 2A member 1)
- MRPL42 (mitochondrial ribosomal protein L42)
- MYLIP (myosin regulatory light chain interacting protein)
- NAA50 (N-alpha-acetyltransferase 50, NatE catalytic subunit)
- NEAT1 (nuclear paraspeckle assembly transcript 1)
- NEIL3 (nei like DNA glycosylase 3)
- NFE2L2 (NFE2 like bZIP transcription factor 2)
- NMD3 (NMD3 ribosome export adaptor)
- NNT (nicotinamide nucleotide transhydrogenase)
- NSMAF (neutral sphingomyelinase activation associated factor)
- OGFRL1 (opioid growth factor receptor like 1)
- P2RX4 (purinergic receptor P2X 4)
- P4HA1 (prolyl 4-hydroxylase subunit alpha 1)
- PARN (poly(A)-specific ribonuclease)
- PLAG1 (PLAG1 zinc finger)
- PLEKHA2 (pleckstrin homology domain containing A2)
- PRELID3B (PRELI domain containing 3B)
- PRPF39 (pre-mRNA processing factor 39)
- PSAT1 (phosphoserine aminotransferase 1)
- PTBP2 (polypyrimidine tract binding protein 2)
- QPRT (quinolinate phosphoribosyltransferase)
- RAP2C (RAP2C, member of RAS oncogene family)
- RNF138 (ring finger protein 138)
- RNF139 (ring finger protein 139)
- RPA2 (replication protein A2)
- SELENOT (selenoprotein T)
- SERINC1 (serine incorporator 1)
- SERPINB10 (serpin family B member 10)
- SHCBP1 (SHC binding and spindle associated 1)
- SLC25A40 (solute carrier family 25 member 40)
- SLC35B1 (solute carrier family 35 member B1)
- SMAP1 (small ArfGAP 1)
- SNX6 (sorting nexin 6)
- SPDL1 (spindle apparatus coiled-coil protein 1)
- TM9SF2 (transmembrane 9 superfamily member 2)
- TM9SF3 (transmembrane 9 superfamily member 3)
- TMEM135 (transmembrane protein 135)
- TMEM14A (transmembrane protein 14A)
- TMX1 (thioredoxin related transmembrane protein 1)
- TOGARAM1 (TOG array regulator of axonemal microtubules 1)
- TOMM22 (translocase of outer mitochondrial membrane 22)
- TRAPPC11 (trafficking protein particle complex subunit 11)
- TSLIG2 (tRNA splicing ligase complex subunit 2)
- TSPYL4 (TSPY like 4)
- UTP11 (UTP11 small subunit processome component)
- WDR41 (WD repeat domain 41)
- WDR82 (WD repeat domain 82)
- XPOT (exportin for tRNA)
- ZNF267 (zinc finger protein 267)
- ZNF273 (zinc finger protein 273)
- ZNF85 (zinc finger protein 85)
